# CPC006 MCF7 24H-menadione-10.0

Organism: Homo sapiens
Source: Enrichr library LINCS L1000 Chem Pert
Set type: genes differentially expressed after treatment with a drug or compound
Resource: https://clue.io/

Up-regulated or higher (33):
- ARHGEF4 (Rho guanine nucleotide exchange factor 4)
- AURKA (aurora kinase A)
- CRB1 (crumbs cell polarity complex component 1)
- PTPN13 (protein tyrosine phosphatase non-receptor type 13)
- LY75 (lymphocyte antigen 75)
- ABI2 (abl interactor 2)
- TMEM258 (transmembrane protein 258)
- WWC2 (WW and C2 domain containing 2)
- KCNK5 (potassium two pore domain channel subfamily K member 5)
- RAB3GAP2 (RAB3 GTPase activating non-catalytic protein subunit 2)
- MAP2K2 (mitogen-activated protein kinase kinase 2)
- AKR1A1 (aldo-keto reductase family 1 member A1)
- CACNA1I (calcium voltage-gated channel subunit alpha1 I)
- PPID (peptidylprolyl isomerase D)
- SLC17A7 (solute carrier family 17 member 7)
- PPP1R7 (protein phosphatase 1 regulatory subunit 7)
- ALDH7A1 (aldehyde dehydrogenase 7 family member A1)
- USP14 (ubiquitin specific peptidase 14)
- BBS7 (Bardet-Biedl syndrome 7)
- ITGBL1 (integrin subunit beta like 1)
- ADAM28 (ADAM metallopeptidase domain 28)
- GOLGA2 (golgin A2)
- AK4 (adenylate kinase 4)
- NCR3 (natural cytotoxicity triggering receptor 3)
- CTSE (cathepsin E)
- DAPK1 (death associated protein kinase 1)
- NOC2L (NOC2 like nucleolar associated transcriptional repressor)
- PLEKHH3 (pleckstrin homology, MyTH4 and FERM domain containing H3)
- FBLN1 (fibulin 1)
- MTMR7 (myotubularin related protein 7)
- MAPKBP1 (mitogen-activated protein kinase binding protein 1)
- APBB2 (amyloid beta precursor protein binding family B member 2)
- PPP2R5D (protein phosphatase 2 regulatory subunit B'delta)

Down-regulated or lower (24):
- ABCA5 (ATP binding cassette subfamily A member 5)
- AP4E1 (adaptor related protein complex 4 subunit epsilon 1)
- APOOL (apolipoprotein O like)
- ARHGAP33 (Rho GTPase activating protein 33)
- CD3E (CD3 epsilon subunit of T-cell receptor complex)
- CEND1 (cell cycle exit and neuronal differentiation 1)
- CGRRF1 (cell growth regulator with ring finger domain 1)
- CLSTN3 (calsyntenin 3)
- CMA1 (chymase 1)
- CYLD (CYLD lysine 63 deubiquitinase)
- DNAJA2 (DnaJ heat shock protein family (Hsp40) member A2)
- DNPH1 (2'-deoxynucleoside 5'-phosphate N-hydrolase 1)
- DSP (desmoplakin)
- ELK4 (ETS transcription factor ELK4)
- ETAA1 (ETAA1 activator of ATR kinase)
- HBB (hemoglobin subunit beta)
- HLA-DMA (major histocompatibility complex, class II, DM alpha)
- HPRT1 (hypoxanthine phosphoribosyltransferase 1)
- HUWE1 (HECT, UBA and WWE domain containing E3 ubiquitin protein ligase 1)
- KNOP1 (lysine rich nucleolar protein 1)
- LINC01565 (long independently transcribed non-coding RNA 1565)
- NET1 (neuroepithelial cell transforming 1)
- SCCPDH (saccharopine dehydrogenase (putative))
- WIPF2 (WAS/WASL interacting protein family member 2)
